Organism: Homo sapiens
Source: Enrichr library LINCS L1000 Chem Pert
Set type: genes differentially expressed after treatment with a drug or compound
Resource: https://clue.io/

Up-regulated or higher (40):
CITED2, CROCC, RTN3, APOOL, HUS1, NQO2, PPBP, ZNF813, VIPAS39, CCDC25, APLNR, HTR3A, CSNK1G1, TAX1BP1, ZSCAN12, HBS1L, CYLD, CACNA2D2, GNL3L, PHKB, IMPG1, PLGRKT, HUNK, LAMP5, ZYX,
NALF2, CDK13, ACKR4, CD58, FZR1, PDE4DIP, ACTL8, CTBP2, CNTNAP2, GFUS, LMO4, ABI2, MARS1, ACSL5, DPYSL3

Down-regulated or lower (47):
ABCA1, ADRB3, AKR1C1, AKTIP, ANKRD12, APBB2, APOC4, ARPC2, ASB4, ASS1, ATF1, ATP6V1D, B3GALT1, BNC2, C14orf93, CASKIN2, CCL18, CCL5, CD81, CIB2, CLN3, DCK, DDX3X, DHX29, DIPK2B,
DOCK2, DUSP3, EHMT1, EIF4EBP1, ELAVL4, EP300, EPB41L1, EPRS1, ERGIC3, FN1, FST, GFPT1, HUS1, IQGAP1, KCND3, LDHC, LSR, METTL4, NOC2L, NPRL2, RPAP1, TGFBR2

Set: CPD001 PC3 24H-mebendazole-10.0
